Gene list: Azasetron-580 mg/kg in CMC-Rat-Intestine-5d
Species: Rattus norvegicus
Database: Enrichr library DrugMatrix
Set type: genes differentially expressed in rat or human cells and tissues after a compound
Resource: https://ntp.niehs.nih.gov/drugmatrix/

Up-regulated or higher (296):
Stard10 Camk2b Ypel3 Plpp2 Rhog Acp5 Aacs Sc5d Arl1 Plet1 Pgls Tpt1 Rps17 Rps8 Dcn Anxa1 RGD1565157 Mvd Agrn Col6a1 Tmem263 Pacc1 Ndufb11 Zg16 Klf4
Tpd52l2 Eif3h Rab11a Ca2 Ugdh Bsg Rnf128 S100g Rpl32 Ccnd2 Cyp3a9 Rnasel Lyz2 Eef2 Ifngr1 Hspa5 Vdac2 Lamp2 Rps20 Tfg Gdi2 Cela1 Mpp1 Gp2 Stap2
Tmed10 Akr1b15 Scarb1 Psme2 Prpsap2 Pgk1 Cr1l Tmbim6 Ctrl Echs1 Acta2 Cuta Ldha Fh Pmm2 Tppp3 Ethe1 Ppp1r1b Plekha1 Hmgb2 Cyp17a1 Serp1 Sult2b1 Ldhal1 Tuba1b
Ctbp1 C1qc Mxd4 Map2k1 Tsc22d4 Dgat1 Smtn Mif Ndufs7 Srsf5 Mpst Rps10 Lamp1 Mavs Idi1 ELA2 Rbis Ucp2 Cs Snw1 Tmem256 Msmo1 Plec Lypla2 Slc50a1
Ywhah Tagln2 Asxl1 Amy2-ps2 Rnasek Npm1 Cox5a Ndufb10 Col4a1 Tmed9 Tmem97 Nqo1 Calm2 C1qbp Cldn3 Taldo1 Pld2 Atp2b1 Pdlim1 Ptgr1 Rnase4 Prdx1 Acly Cdk11bl1 Nek6
Rps11 Sparc Inpp5a Cpa1 Rpl6 Tgoln2 Tpm2 Bcap31 Mtarc2 Psma4 Cdhr5 Cfl1 Muc2 Slc39a4 Myadm Atp6v1f Cyb5a Sdcbp Apoa1 Acaca Hspb6 Prr15 Fth1 Gda Ak3
Gsta2 Cd63 Mcrip2 Esd Stt3b Arl8b Atp5mc1 Cyp51 Papss2 Ndufv2 Dnajb6 Hsd17b2 Pttg1ip Pdia3 Smim14 Ndufa3 Bcas1 Akt1 Plac8 Kdelr2 Tle5 Uqcrh Clps Emc10 Ada
Sptbn1 H1f0 Cav1 Hpgd Akr7a3 Cyb5b Nedd8 Rpsa Sqor Cnn1 Tmed7 Tspan3 Lsr Cpb1 Acy1 Cldn7 Tns1 Slc4a4 Myh9 Tagln Dohh Cdc42 Ndufb5 Gabarap Coa5
Rpl29 Rpl10 Trpv6 Agpat1 Pklr Cisd3 Mpnd Zfp36l1 Atp5f1d Atp5f1a Cyp4f6 Ppp1cb Ap2m1 Vim Sftpd P4hb Uqcrc2 Amigo3 Popdc2 Sgta Nherf1 Camk2n1 Sod1 Myh11 Rps15
Rap1gap Tmem176a Cd74 Dynll1 Tspan8 Atp5mc2 Fat1 Cartpt Mdh2 Sec31a Anxa5 LOC120101643 Pabir1 Slc40a1 Fbxw5 Nme2 Wbp2 Son Smim7 Klk1b3 Slc35c1 Nop53 Lad1 Fam162a Scn7a
Pmp22 Pgc Csrp1 Sctr Cavin3 Msrb1 Wfdc2 Gpx2 Acads C1qb Tsc22d1 Sdf4 Selenom Ldhd Plin3 Ssr2 Gstp1 Calm3 Sycn Mrpl17 Grik5 Pla2g1b Dsp Tm4sf4 Sft2d2
Hadh Cgref1 Gamt Arf4 Fabp2 Smad5 Fhl1 Hmga2 Apobec1 Lgals3 Aqp5 Slc25a3 Fxyd3 Copb2 Tspan1 Dyrk2 Ppp2r1b RGD1564906 Cltc Nedd4 Fkbp1a

Down-regulated or lower (304):
Rab17, Ythdf3, Tmem208, Pecr, Ccdc126, Psma2, Uqcc2, Aamdc, Retsat, Dnajc15, Rpl23, Cmss1, Cdc50a, Tmem50a, Hrg, Ifit1, Actl6a, Nsun2, Ndufb8, Khk, Fabp1, Fcgrt, Grpel1, Glod5, Cops4,
Clic5, Cox14, Si, Ints13, Mrpl15, Ciao2a, Chkb, Mrfap1, Anapc11, Prph, Skap2, Btf3, Zfand6, Use1, Ptpn18, Trap1, Kifc1, Cyp3a18, Pik3cd, Rpl35a, Mrps12, Mrps24, Maf1, Nubp1, Uba2,
Micos10, Ntmt1, Cotl1, Anpep, Ephx2, Acsl3, Sephs2, Memo1, Ubl4a, Cib1, Cnih4, Cox7a2l, Psmd12, Arpc1a, Atp5po, Guk1, Mmp2, Lsm5, Dapk1, Sdhd, Tmem223, Pnp, Lsm14a, Nfe2l2, Tnc,
Map4k3, Prpf4b, Il2rg, Slc9a3, Apoe, Il16, Gk, Sf3b2, Krcc1, Psma6, Psmb7, Emc2, Sertad1, Vamp5, Cd36, Rpl13a, Plpbp, Fahd1, Sert1, Crb3, Timm10, Vps36, Sdhb, Tcp1, Cdh1,
Nlgn2, Zfp707l1, Glul, Mgmt, Ube2l6, Selenop, Oas1k, Ddx27, Chordc1, Phb2, Eif3g, Hnrnpm, Eif2s1, Rps3a, Atp6v0b, C1h9orf85, S100b, Selenof, Dhrs7, Rbm3, Brk1, Naxd, Mgat3, Arhgdib, S100a13,
Chchd3, Tlnrd1, Rpp14, Gars1, Gmfg, RT1-Da, Rps6, Pkig, Ppie, Samd9, Scn4a, Lyar, Commd6, Prps1, Glycam1, Kgd4, Orai1, Acaa2, Mrpl53, Cd53, Mag, Pop5, Pycard, Rpl12, Acp6,
Ube2j2, Dph3, Bzw1, Psma5, Hebp1, Stk10, Calml4, Mtch2, Akr1a1, Emg1, Ndufaf8, Txndc12, Comt, Ets2, Gbe1, Gnb1, Rrm1, Itpa, Slpi, Eif4a1, Upp1, Txn1, Ahcy, Psmd13, Chmp5,
Baz1a, Akap4, Mrpl28, Rhoa, Prap1, Tm9sf2, Yrdc, Tmem11, Luc7l2, Mrpl41, Uxt, Tbpl1, Psmb4, Atg12, Hbs1l, Psmb10, Cisd1, Dram2, Apoo, Trpm4, Dek, Vps29, Pdcd2, Tmlhe, Cstb,
Ran, C1h11orf58, G3bp2, Hspe1, Anapc2, Atp5mc3, Mrps35, Eef1b2, Dmac1, Inhbe, Stmn1, Adss2, Racgap1, Polr1h, Rps19, Mrps33, Pmpca, RGD1561181, Rpl21, Snx5, C17h6orf62-ps1, Eif2s2, Etfb, Rsad2, Ube2b,
Timm8a1, Tacr1, Rassf5, Mrps5, Sar1b, Tbca, Nxt1, Puf60, Zfx, Vps51, Sars1, Babam2, Samm50, Immt, Kcna2, Ndufa5, Selenoh, Uso1, Tubb4b, Cdh17, Pitpnb, Bst1, Fbl, Ube2v2, Timcc,
Aldh3a2, Pdcd6ip, Hspa8, Tmpo, Rpl39, Ift172, Hopx, Tmem147, Cox7b, Dnlz, Mrpl9, Fam111a, Mat2b, LOC366772, Rhoc, Bloc1s2, Aadac, Polr2g, Kiaa1191, Prkci, Bpnt1, Pgap6, Srsf3, Rsl1d1, LOC685548,
C18h18orf32, Sec22b, Amfr, Akr1c14, Cept1, Brox, Baat, Ppp1ca, Mfge8, Ddc, Hnrnpk, Taf11, Adora3, Araf, Cd40, Psmb3, Spc24, Ppa1, Mesd, Jchain, Rarres2, Med21, Dctpp1, Cmbl, Tmem14c,
Pcf11, Ccdc12, Cxcl12, Txnip
